Gene signatures from one study (part 4 of 4)
Organism: Homo sapiens
Source: MSigDB 2026.2.Hs, chemical and genetic perturbations

447 genes: ABHD17A, ACAA2, ACCS, ACTR8, ADAMTSL4, ADIPOR2, AGPAT4, AKR1C2, AKR7A2, ALDH1A2, ALKBH7, AMBRA1, ANAPC13, ANKRD11, ANKRD12, ANKRD16, AP1S2, AP2A2, API5, APOBEC3G, APOO, AQP10, ARAP1, ARHGAP5, ARL6IP4, ARMC1, ASCC1, ATAD3A, ATAD5, ATG2A, ATP6V1E1, ATXN2, ATXN7L3, BAG6, BCKDK, BECN1, BEX4, BHLHA15, BLCAP, BLTP3A, BRD1, BRPF3, BTG2, C11orf71, C19orf53, C1orf216, C4orf36, CAD, CAMK1, CAPN10, CASP8AP2, CBFA2T3, CCDC32, CCDC74A, CCNK, CCNT2, CD7, CDC25A, CDC7, CDK11B, CDKN1C, CEP104, CHAF1B, CHCHD6, CHD3, CHD4, CHFR, CHMP7, CIAO1, CIAPIN1, CITED1, CLEC11A, CNNM3, COPG2, COPRS, COPS3, COPS5, COPS7B, COQ2, CORO7, CPSF3, CRY1, CSK, CSNK1E, CSTF2T, CTSL, CYB561D2, CYB5A, DCAF15, DCAF16, DDA1, DDX1, DELE1, DENND4B, DEPDC5, DESI1, DGLUCY, DHODH, DNMT1, DOCK9, DSCC1, DTYMK, DUS3L, DUSP11, DUSP14, DYNC1I2, DYNLL1, EAPP, EBF1, EBF2, EBF4, EGR1, ELOF1, EME1, EN2, ERC1, ERV3-1, EVL, FADD, FBXO7, FBXO9, FGF2, FIGLA, FLI1, FOXG1, FOXL1, FOXL2, FOXN1, FYTTD1, FZR1, GALC, GALK1, GANC, GCLC, GFUS, GINS3, GINS4, GLMN, GLOD4, GMFG, GMPR2, GON4L, GPAA1, GPATCH8, GPS2, GRB2, GRN, GRPEL2, GTF2I, GTF2IRD2B, H2BC4, H3C15, HCLS1, HDDC2, HDHD5, HEXD, HHEX, HIC2, HMG20A, HNRNPDL, HOXD10, ICAM5, IFT88, IKBKE, INO80, IREB2, ITPR2, KCNA10, KDM1B, KEAP1, KIFC3, KLF7, KLHL17, KLHL42, KLHL5, KLHL8, KNSTRN, KRTAP4-7, LCP1, LIMD2, LIN28A, LIN28B, LIN37, LIN54, LRFN1, LRPAP1, LRRC47, LSM10, LSM11, MACO1, MAGEA3, MAP1A, MAP3K11, MCM2, MCM3, MCM6, MCM7, ME2, MEF2C, MEST, METTL21A, METTL6, MGAT2, MGST2, MIA2, MKRN1, MMS22L, MNT, MON2, MRM3, MRPL45, MTBP, MTF1, MVD, MXD1, MYH10, MYLK3, MZT1, NAA30, NABP2, NAE1, NAGA, NAXD, NCK2, NCOA7, NEU1, NFATC2, NFRKB, NHERF2, NKX2-3, NMT1, NOC4L, NPM1, NR1I3, NR3C1, NRF1, NRROS, NSMF, NT5C, NUDCD1, NUP205, NXT1, OLA1, OR4F4, ORC6, OSBPL3, OSTM1, OTX1, PAAF1, PAFAH1B2, PAQR3, PBDC1, PBK, PBX3, PCCB, PCGF5, PCK2, PCNA, PCOLCE2, PDLIM5, PDP2, PDS5A, PDXK, PEF1, PFDN4, PFKP, PHACTR1, PHRF1, PHYHD1, PIGF, PIGH, PIK3CD, PIR, PITPNA, PITPNB, PLD3, PLEKHF1, PLSCR1, POGLUT1, POLA1, POLA2, POLB, POLD1, POLD2, POLD3, POLE, POLE2, POLQ, PPFIBP1, PPP1R16A, PPP6C, PRIM2, PRKAB1, PRKX, PRNP, PRR5, PSMB5, PTPN2, PUS7L, PVR, PYGB, QPRT, R3HCC1, RAB13, RABEP1, RASGRP2, RB1, RBBP8, RBL1, REEP3, RFC2, RFC3, RFC4, RFC5, RFNG, RFX6, RFXANK, RLF, RNF103, RNF138, RNF19A, RNF19B, RNF8, RNGTT, RPGRIP1L, RPP25, RPS3, RRAGB, RRM2, RTL8C, RTN3, SAV1, SAXO6, SCO2, SDHA, SEC23IP, SETD6, SETDB1, SETX, SEZ6L2, SH3GL1, SH3GL3, SHQ1, SIX4, SLBP, SLC12A9, SLC16A5, SLC17A5, SLC25A13, SLC25A29, SLC2A11, SLC33A1, SLC33A2, SLC35B4, SLC39A4, SLC50A1, SLC61A1, SLC9B1, SMARCA2, SMARCB1, SMDT1, SMIM19, SOX13, SP5, SPATA24, SREBF2, SRI, SRPK2, SRRM2, SSX1, ST3GAL4, STK32C, STK38, STX10, STX12, STX3, STXBP5, SYVN1, TACC3, TBXA2R, TCIRG1, TGFBR3, TIGD3, TIGD5, TIMELESS, TIMM10B, TIPIN, TMEM164, TNPO1, TOPORS, TOR3A, TPM3, TRIM23, TRMT10A, TROAP, TSC1, TSPAN4, TUBB2B, TUBB6, TVP23B, UBA3, UBE2D1, UBE2N, UBE2W, UBN2, UCHL5, UGT8, UNKL, USP25, USP42, VAMP4, VRK2, WAS, WDHD1, WDR11, WNK2, WWC2, XRN2, YEATS4, YWHAB, YWHAG, ZBTB35, ZBTB44, ZC3H12A, ZER1, ZMYM4, ZNF211, ZNF268, ZNF358, ZNF396, ZNF419, ZNF429, ZNF439, ZNF451, ZNF529, ZNF548, ZNF599, ZNF621, ZNF641, ZNF678, ZNF684, ZNF691, ZNF7, ZNF846, ZNF85, ZNF852, ZSCAN1
These are: Genes whose depletion leads to accumulation of cells in lG1 (pVal < 0.05) in K562 Repogle et al., 2022 reanalyzed with Velocycle from Lederer et al., 2024 Source: TableS4_PerturbSeq.xlsx.
Set name: PULVER_FOREY_PERTURB_ATTRITION_LG1

749 genes: EPS15, ARHGAP25, POLD2, ZNF12, TFEB, HMBS, TUFM, WDTC1, CDC25C, NOMO1, ZSCAN5B, RPF1, PARD3, C1QTNF4, CSRNP3, PTPN11, HES2, CLPB, ATP1A1, TAF1C, TRMT1L, IER5, NDUFA2, ARL8A, HEMK2, CNEP1R1, URGCP, POLD3, RNF11, PELP1, HEYL, MICB, COMMD6, LTBP4, ATP6V0B, ATXN2L, PPA1, ZNF414, VMA21, SFSWAP, EIF3D, ARIH1, ACTL6A, ACSL3, CTSD, KIAA0232, FMR1, MED1, LTBR, DHX37, PKIB, SERGEF, CPXCR1, NIFK, MORC2, VPS26A, PSMC3IP, BCL11B, CARS2, MRPL35, IQGAP3, LLGL1, AKAP13, UQCRC2, IK, SLC10A3, DNAJC19, NDUFB8, ITGA2B, H2AC21, MYO9A, RBL1, ASF1B, ATP6V1E1, ZNF655, SDHD, RNF169, DAZAP1, MRPL19, RHPN1, EEFSEC, LEF1, MRM2, NIP7, SUZ12, PTPRA, TOP1, DYRK1A, AP1G2, CCNB2, EIF2B4, NEFH, CRLS1, ENGASE, ABHD10, SHOX, MEA1, GSC2, EPHX2, ZNF841, UBA3, HSP90AB1, NCBP2, RPSA, SPIN2B, FAM53B, ASCL2, COPS7A, UBE2O, WIZ, RTL8C, FIRRM, AMN1, EEF2K, UBE2M, UNCX, ANKRD13C-DT, GRK2, TRPS1, TARS1, FOXO1, IFT172, MGRN1, TMLHE, FKBP9, SLC25A24, METTL9, TMEM258, RPL24, COX7C, VAMP1, REV3L, PANX1, DNMT1, EBF1, RRP7A, TULP4, RPL36AL, RHAG, HSCB, CNOT8, DPH6, HMGN5, MPZ, BCAT2, TOP6BL, CCDC169, PDIA4, MAPK8, POLR1B, EIF4G1, UBL3, ATP6V1E2, SAPCD2, EBPL, POLE2, NR1H3, RRN3, NAA10, ZFP30, ZBTB7B, MIX23, ZNF749, PFKM, DAP3, CIAPIN1, PLEKHA4, LETM1, DCTD, DIP2A, MTCL2, PI4KA, USP5, CASP8, HIF3A, TRIM28, KIF4A, SACM1L, DHX34, EIF2B2, NUCLEOLIN, AP3M2, EPRS1, OGA, TRIP10, NDUFS3, ZNF775, SPIC, ST6GALNAC6, RCN2, DYNC1LI2, MORC3, RNF20, CHDH, CREB1, RNF220, CDS2, GTF2A2, MED12, SIRT7, MAPK6, RPRD1A, UQCC2, SFPQ, TRAPPC11, SLC6A6, RPP21, NMRAL1, CCNB1, NRARP, CAPZA1, ZNF622, SYS1, FASTKD3, MRTFA, ANXA6, AHCYL1, RSL1D1, CERK, CSTB, PNKP, PFDN6, BTF3, E2F8, PPCDC, HOXD8, H2AC16, ADRM1, EMC3, GALE, AKIRIN2, ATAD3A, APOC1, INTS14, H2BC14, SLC7A5, FOXP1, SGPP1, UTP6, PPP1R14A, PSMB4, SNF8, CPSF6, RABGAP1L, PAK4, EXOC7, ASF1A, POLR3F, CAND1, RPS20, UQCRB, OPLAH, CXXC1, RPL37, ZNF570, CREG1, GATC, GAD1, MRPL24, RPL23, DDX17, BBS1, TBC1D22B, RBM4, SUPT6H, MRPS33, PSMC6, EIF2B5, TPGS2, POLL, DUS1L, MBNL1, ALDOA, COX11, DUSP10, TIMM23B, PPIE, ACO1, ZNF501, TSLIG1, TMEM273, SEMA4C, DGCR8, PRELID1, GFER, RPS29, ZMYM6, DHX36, RHOXF1, PDZD8, LYRM2, MRPS35, USP51, ZNF551, COPS6, TRMT6, ZC3H11A, GRK3, SLC29A2, PRPF40A, CDC42EP1, RPL19, SUPT4H1, FOLR3, CDKAL1, FAM3C, SCO1, RESF1, POU2F1, NUBP1, RPL29, PIAS3, GFOD1, SNAI1, NAE1, KLHL21, S100A1, STRIP1, PGS1, ARID1A, MED6, SRPRB, LYN, NPC2, FAM8A1, MED29, RBM19, SGSM3, ZNF613, TBP, SLC39A8, ZNF688, FSCN1, FXR2, MED10, SLX9, POLG, PKN3, GTF3C2, RBPJL, FDFT1, DNASE2, TAX1BP1, GATAD1, EEF1G, NOL11, AHCY, LHX3, DHRS3, CCNE1, CD3D, PHF1, ZNF763, JTB, RSF1, ZNF385C, SEH1L, RPLP0, VARS1, HIGD2A, POP4, TTC33, FAM193A, PFN1, SDC1, UCP2, PNO1, ORC5, RPS19, VPS51, ITPR2, MPI, HIP1R, BROX, RNF138, GRHL1, TAL1, PLCB1, GAB2, MTHFD1, KRTAP4-2, PPP2R5A, EIF2S1, ADD1, TOMM5, WDR81, AP3B1, ZFP69B, DSC2, IRF2BP2, KLC1, ITCH, HPS3, MSRB2, GLCE, ZBTB17, TP53, AEBP1, MED19, RARS1, BLTP2, PSMD13, MED11, MRPL22, MTMR14, MRPL10, CTBP2, ECPAS, SWI5, PXMP2, UPF2, HIVEP2, RBAK-RBAKDN, ARID5B, HSPB1, STRBP, ZNF727, SENP6, TBCC, TXNIP, LAP3, VAMP8, CAB39, LSM14B, CYTH3, SNTB2, GOLGA6L1, FOXE3, POLR1F, SLC39A1, PHB1, MYF6, MAGI3, ATAD5, METTL2A, ENSA, BOD1L1, PSMC3, COMMD3, KIF2A, SMN2, YARS2, SP1, SMYD5, INTS10, NRIP1, GALNT6, AKAP19, HSPA14, BET1L, ARFGAP3, POLR1C, OXA1L, HOXD3, DPF2, MRPL55, ATP6V1B2, ZNF331, KIFAP3, STYX, WDR27, SUPT5H, SPRY4, CSAG1, ZXDA, BMAL2, RAD21, WDR5, TM7SF2, LRRC20, GULP1, SMURF2, CCNK, SF3B2, ATP11B, OXR1, NSD3, NKX1-2, HMGCR, TAF8, RNF181, TMEM70, ATP6AP1, SURF6, MRPL37, LDAF1, MKRN3, AKIP1, NUMA1, DAD1, MED17, CRAT, B9D2, NACA, H3C13, RHOBTB1, MRPS6, C1D, FBXO5, PTPN12, MYRF, EIF4EBP2, MED16, SOX5, TMEM198, CCND1, GTF2H1, EIF4G3, MOV10, MRPL40, DGKE, EIF3H, USP7, INO80C, TCEAL8, ZNF669, ATP5ME, TIMM44, PTPN4, ZSCAN30, TCF7L1, STAC3, TMOD1, SFI1, BOLA2, FLOT2, FLVCR1, TRIM37, SLC1A5, TADA3, AP1G1, MAGEB1, TMX2, BUB1, ROMO1, TNFAIP2, CHEK2, TNFRSF1A, WTAP, RNMT, SERP1, TNKS2, CENPO, RABIF, LRRC8B, PMPCB, TNFRSF12A, RPN2, CAPN10, GOLT1B, TRIM41, ERGIC3, SDHC, ANAPC7, NUDCD1, NPB, ACSL1, NR2F2, BNIP1, SRRT, FBXL14, ZFP36L2, IFT81, EXOSC2, ENKD1, CDK2, WDR83, PLAA, ZNF814, OR7A10, SCRN2, SKP1, HMGN1, KAT7, ITPRID2, NSUN4, ZFTA, ZNF621, ATP5PO, DHRS13, EEF2, POLD4, TBC1D7, COPS8, PARPBP, POLA1, MAX, KRT17, KLHL11, LRIG2, ZCCHC9, THOC3, DYNLL2, HEXIM1, UBE3C, STRADA, GMIP, CAMLG, NOP9, DPH1, RPS15A, RMI1, C9orf40, BRF2, NANS, COPS2, B9D1, FASN, RPLP1, NELFB, SUSD3, CAMKMT, PRSS50, HOXD13, AIMP1, APOBR, BRD3, SIM2, BST2, KIAA0930, HSPA8, ZNF512, ILF3, GJC1, AHCTF1, PRELID3B, NR2C1, NDUFB10, MED18, KLHL7, TMTC4, DMRTB1, SAP18, OSTF1, USP22, NT5DC1, IBA57, SCRT1, ZNF792, SNCG, TERF1, RPL12, EMC9, SOX1, RAB3GAP1, FIS1, HSPA9, ZC3H13, DCAF11, ERCC2, GCC2, TOMM34, FPGT, ZNF639, DLG5, RAPGEF2, TM9SF1, FTSJ1, NKX2-8, LUC7L3, ATIC, ZNRF1, USP32, MAN1A2, STX8, PHKG2, ZNF587B, KIF5B, INPP1, ZNF222, WIPF2, ASAP1, SIN3A, CPSF3, RMDN3, LRP10, PLXNB2, WDR7, ATP5MF, ASXL1, TTLL4, ZNF484, COPG1, SRP68, PBX3, PEBP1, PHACTR2, MYCBP2, TCOF1, TP63, NEUROD2, COL2A1, FAM91A1, MBD4, EIF2B3, BATF, CCNF, FOXJ3, SSRP1, NACC1, RTCB, MINDY3, TRIOBP, TAFAZZIN, POLD1, DHRS11, SLC10A7, CENPV, RAB8B, TRUB2, IFITM2, AVL9, C14orf119, OXLD1, THAP12, PPP1R12A, SRP14, ZNF618, ZNF84, GRPEL1, KDM3B, COPE, NDUFA9, NF2, OR2T5, FANCA, NARS1, RAB10, NEUROG2, ELF3, RMND5B, DCAF5, MTMR1, PWP1, ELOA, EIPR1, FAM185A, RHOH, CASZ1, ZNF706, PCSK9, HPS6, USP11, ALG2, SMC1A, TIPE1, POP5, ATXN7L3B, MED30
These are: Genes whose depletion leads to accumulation of cells in M/eG1 (pVal < 0.05) in K562 Repogle et al., 2022 reanalyzed with Velocycle from Lederer et al., 2024 Source: TableS4_PerturbSeq.xlsx.
Set name: PULVER_FOREY_PERTURB_ATTRITION_M_EG1

676 genes: CDK2, CWC27, DOK2, DEPDC7, H4C8, BGLAP, RNF220, CHCHD3, SMAD5, GFPT1, PARP14, CCDC107, EPC1, XK, ADO, FAABTP, BATF2, GATAD1, PMPCA, CT45A5, ITPR2, GPN3, MRI1, CSE1L, CYFIP1, BLZF1, KIF15, EXO1, CRLF3, FMR1, COQ5, EHF, TAGLN2, ATP5F1A, DMRTA2, DNM1L, FBXO45, GTF2H3, SSRP1, LSM2, INTS5, BNIP1, RAP1GDS1, SUPT6H, ARMC10, RGPD6, BAG5, LSM5, ANKRD26, QSER1, AGGF1, MBTPS2, ZIC3, KARS1, GABRG3, DYNC1H1, ACIN1, EPS15, PSMC1, KLF1, MRPL17, MUTYH, DEAF1, TFDP1, NKX2-1, PKIG, CTPS2, ETHE1, TNPO3, AAK1, GINS4, CAST, COX14, TOR1A, PSTK, SCRIB, DOCK6, DHRS12, PRDX3, RPTOR, LLPH, ABHD16A, PSMD7, GPKOW, ANKLE2, DENND2D, ZNF671, TTI2, HSPA9, E2F3, PDHB, DHCR7, RHOQ, CKB, XIAP, OFD1, ESYT1, FKBP4, YBX2, ATOH7, KANSL2, ATP5MG, INTS1, KLF10, H4C14, TULP1, HS6ST1, CDC6, ASMTL, PDXDC1, INTS7, TLK2, TOMM22, LONP1, ERN1, EIF2B2, SEC61G, LSM3, ZNF480, UBN1, DOHH, TOPBP1, GTF2H1, SMC4, PICALM, CHMP3, VGF, GEMIN5, GSE1, MRPL9, CWF19L2, SALL4, HOOK2, SUCO, CDC14A, POLG, CTR9, DUS2, ZNF853, OXA1L, NDRG3, DNAJC19, DECR1, GALK2, CDK5RAP3, NKAP, GATA6, VCL, CD52, DHX30, UXT, YEATS4, POLR2C, COX6B1, NHEJ1, CENPT, EIF3F, WIPF1, INHBE, BBS7, MLXIP, ZBTB1, UBAP1, FOXH1, MRPS16, DPM2, GDE1, TUBGCP4, HNF1A, SIRT7, KATNBL1, MORF4L1, COPA, XPO1, DIS3L2, TMEM208, ZFP57, ZNF26, WASL, PTGES3, RBCK1, ATR, EIF2B4, MOB1B, SP100, NDUFA3, F11R, RILP, KHDC1, IPO13, HAX1, NUDT21, PHOX2A, TRIM21, RBM39, SLC2A13, PFKFB2, ARL3, EIF2B1, EIF5A2, CERS6, FBXW9, MTOR, MNAT1, DNAJC7, ALG6, CLTC, AP5Z1, SEC22B, DDX5, NSL1, RPAP2, MRPS26, HMGN2, ATP5MC1, ZFAT, DCPS, PPP3CA, FAF2, UBP1, IGBP1, ZDHHC3, ARHGAP22, GFM1, DCAF10, H2AC25, EIF5A, NMT2, PDE12, LMAN1, TRAF3IP2, TALDO1, SRP68, ARRB1, FBXL12, HSD17B10, NFYB, USP32, BBLN, EIF2S3, SIAH1, CREB3, SLC39A14, JPT2, S100A13, NAA25, ERF, DFFB, ESS2, MAD2L1, SUPT5H, PCM1, PNPLA4, TBCB, CEP44, C12orf43, TIMM13, DHRS3, GRAP2, DNAJB11, DGKD, INTU, GEMIN4, HIP1R, ACVR2B, ZNF568, SLC25A10, DSCR4, RBM10, PMPCB, CAP1, MTR, MEX3D, ADPGK, UBE3C, FANCM, RHBDD1, SRPRB, C11orf24, OLFML3, CHCHD4, BCAR1, ZDHHC8, TCF7, HK1, COQ10A, USP14, IARS1, ANKRD46, COPE, SCFD1, HMGB3, THEM6, MAST4, PFKM, MTREX, ZNF555, HERPUD1, EPRS1, DLX5, PGS1, TMED5, ZNF808, NOP58, BLOC1S1, TSPAN13, APPBP2, GLE1, RILPL2, ACLY, DDX20, ZBTB43, CWC15, IFT25, RBM6, MED19, DST, TTI1, DMC1, DENR, CAPNS1, CENPC, ESYT2, GPI, BARX1, NKIRAS2, SSH2, CD99, LRRC37A3, INTS2, EIF3H, DCTN4, MMACHC, PIGX, ERGIC2, INTS11, HDIP1, PLEKHF2, H3C1, MAP1B, ODR4, NEK2, RBBP7, COX15, MXI1, AIFM1, ZKSCAN1, ODF2, SGSM2, FNDC4, IRAK4, SEC11A, IARS2, FZD5, CMPK2, FARSA, TSPAN3, COASY, TCF15, MAPK1IP1L, AUNIP, CCM2, TIMM23B, ARIH2, PLA2G15, HSPA1B, NR1D2, KAT8, PUM2, MEGF8, DDX28, CLN8, CDKAL1, NELFE, ZNF319, NDFIP1, FERMT2, ST6GALNAC4, MED12, DENND4A, TBCA, MRC2, ZNF789, ZNF821, LHX9, BAX, EPS15L1, H1-10, DONSON, GNPTAB, SLC35B1, ANKRD13C, ZNF658, ETV4, TRAPPC11, ATP5F1D, ATRIP, GDI1, TCF25, MRPL3, NLRP2, PRPSAP1, PPIL4, DNAJA1, NADK2, TTC17, MIOS, RNASEH1, IPO8, HOXD11, SIX6, GTPBP6, SMYD2, SRP19, PARS2, CD164, MFSD6, MCU, METTL22, FAM241B, A1BG, ZNF354C, ELOB, PCYT2, PRCC, BCL7A, BHLHE40, CCDC25, GTF3C3, NGLY1, RUNX1, METTL2B, RNF40, BOLA1, SCYL1, ZNF479, SSBP2, EDC4, SPECC1L, ARHGEF9, COPS9, PRDM4, RUVBL1, KPNA4, ARAF, SMCHD1, SPTAN1, ZNF383, ZNF311, SIX5, SNX12, DDX46, DIS3L, CITED2, CLP1, GLUD1, NIPSNAP1, RETREG2, GP1BB, RARS1, CRBN, CSNK1G3, CYTH1, HIPK1, MINPP1, AGPS, CCHCR1, UBXN8, TMEM43, MRPS15, PSKH1, EEF1A2, ESAM, MTNAP1, METTL1, ZNF470, PEX16, HPF1, XPO7, PHB1, CENPK, DHX15, CHID1, CYP3A5, HAPSTR1, MRPL36, SRP9, TRNT1, SDF4, ISYNA1, NAMPT, SRSF7, PHF5A, NME1, PAFAH1B3, DDOST, COG8, TBX4, DHDDS, DARS1, TMEM123, FLYWCH1, ABCA7, CDC42SE2, DPP8, BICD1, UBA2, GBF1, HAPLN2, STAP2, DECR2, FNDC3A, ACADSB, LEUTX, HSD17B8, DLX4, PTK2B, CHSY1, ELAC2, FBXW7, UBE4A, BTN3A2, NUP54, THAP10, CCNL1, GPD2, SSNA1, CALM1, CISH, POLR2I, NPHP4, DNAJA3, ZNF850, GPN1, FAM32A, ZNF18, LSM6, SPAG5, TRUB2, JDP2, DBR1, RTCB, CUL1, CCDC12, ZUP1, MRPL13, PUF60, ARL16, MICAL1, RPN1, PSMB7, SCAF11, RIPK2, ZNF577, ADAM10, CDC42EP4, ISCA2, WDR77, ASAH2B, CD320, MAFB, SMC1A, SETD7, UCK1, EVX2, ACTR10, ZBED4, INTS9, IRF1, SCLT1, PCYT1A, NDUFS6, SART3, FRAT2, SORD, GLRX5, PHAF1, EIF2B5, FMNL1, CORO7, PI4KB, POGZ, TRRAP, PKMYT1, DAD1, DCTN3, CHEK2, RC3H2, BCAT1, ALG12, NBAS, INTS8, JUN, DNAJC3, ROMO1, ZNF669, MAFK, CXXC1, GAB2, CPOX, PHPT1, PLCB3, PEX19, SDE2, PPP1R16B, CHORDC1, GK5, ZNF493, U2SURP, POU6F2, CLN6, PGAP2, AKAP13, PIGU, UFC1, LYRM2, MRPS11, SMC6, CDC45, HAUS7, VARS1, SERINC3, ARHGEF18, ASB3, ANHX, PIWIL4, NFATC4, VARS2, MCM3, MRPS17, AUP1, PARP1, FOXQ1, PEX6, ZNHIT6, ECHDC3, RRAGA, SNRPG, PEA15, GINM1, PSMD4, PFDN2, PAN2, SF3B4, ZNF296, ITSN2, GPRIN1, NAA20, PROS1, NUDT22, INTS3, FRYL, MLST8, ZCRB1, GLB1L2, MCAM, CDCA5, CSRNP1, SAE1, RETSAT, SRRM1, PKP3, PSTPIP2, PIGM, CENPV, SDF2, B4GALT1, DIAPH1, ZNF888, ARPC5L, ZBTB5, NAPG, C6orf62, ANKS1A, CHMP6, GTF3C4
These are: Genes whose depletion leads to accumulation of cells in S (pVal < 0.05) in K562 Repogle et al., 2022 reanalyzed with Velocycle from Lederer et al., 2024 Source: TableS4_PerturbSeq.xlsx.
Set name: PULVER_FOREY_PERTURB_ATTRITION_S

Publication: Pulver C et al., PMID 40555235
Datasets: GSE280595
Abstract: Transcription regulation during the cell cycle is crucial for ensuring genes are expressed at the right time and in the correct amounts, coordinating key processes like DNA replication, mitosis, and cell division. In our study,
